Gene list: K562 LUMINESPIB 10NM 24H
Species: Homo sapiens
Database: Enrichr library Sciplex Drug Perturbation Signatures 2025
Set type: genes differentially expressed after treatment with a drug or compound
Resource: https://jaspar.elixir.no/

Up-regulated or higher (497):
AAMDC, ABCB10, ABCC4, ABHD18, ABHD3, ABHD5, ABO, ACAP2, ACD, ACSM3, ADAM9, AEBP2, AGPAT3, AHNAK, ALG13, AMMECR1, ANK3, ANKRD11, ANKRD12, ANKRD17, ANO10, ANO6, ANP32A, AP2A1, APBA2,
ARHGAP18, ARID4B, ASAH1, ASCC3, ASH1L, ATF7IP2, ATG10, ATG5, ATM, ATOSA, ATP11B, ATP1B3, ATP2B1, ATP6V1C1, ATRX, ATXN3, AVL9, BLTP1, BLTP2, BLVRB, BSDC1, BTBD1, C1RL, CA8, CALCOCO2,
CALN1, CARD8, CCDC32, CCDC91, CCND3, CD46, CD84, CDC73, CDYL, CEP192, CEP350, CEP57L1, CEPT1, CFAP70, CHPT1, CLCN3, CLCN6, CLSTN3, CMC1, CMC4, CNNM2, CNOT10, CNTN5, COG5, COL4A5,
COP1, COPA, CORO1C, CPED1, CPQ, CREBBP, CREBRF, CRPPA, CSTPP1, CTSB, CUL2, CUL5, CUX1, CWC27, CYBRD1, CYSTM1, DCAF10, DCAF6, DCP1A, DCTN4, DDX6, DENND1B, DENND4A, DHX30, DLG1,
DLG5, DMD, DMXL1, DMXL2, DNAJB6, DNAJC6, DNAJC7, DNAJC9, DYNC2I1, DYRK1A, EDEM3, EHMT1, ELF2, ELL2, ELP3, ELP4, ENPP3, EPB41, EPC1, ERBIN, ERC1, ERCC6L2, ERV3-1, EVI5, EXOC6B,
EXOSC10, FAM13A, FAM13B, FAXDC2, FBXL13, FBXL20, FBXO38, FBXO9, FCHO2, FER, FGD6, FHIT, FLOT2, FNBP1, FOXP1, G3BP2, GALM, GALNT10, GALNT6, GALNTL6, GAPVD1, GATAD1, GATAD2B, GBE1, GDNF,
GFPT1, GLYR1, GOLGA2, GOLGA4, GOLM2, GPATCH8, GPBP1, GRIPAP1, GSE1, GTF2IRD2B, GTPBP4, GYPE, HBE1, HBG1, HBG2, HDAC3, HDAC8, HECTD4, HERC1, HERC4, HIP1, HIPK2, HMBOX1, HNRNPA3, HNRNPC,
HS2ST1, HS3ST3A1, HSP90AA1, HSP90AB1, HSPA1A, HSPH1, IGSF1, INO80, INPP5B, INPP5D, INSIG1, ITCH, ITFG1, IWS1, JAK2, KCTD13, KDM2B, KDM5B, KDM6A, KEL, KIAA1191, KIAA1328, KLHDC10, KLHL22, KMT2A,
KMT2E, KRT18, KRT8, LGR4, LITAF, LMLN, LNPEP, LNX1, LPGAT1, LTBP1, MACROH2A1, MAN1A1, MANBA, MAP3K5, MAP4K5, MAPK8, MARCHF3, MARCHF7, MARK3, MARK4, MAVS, MBD5, MBNL2, MBOAT7, MBTPS1,
MCM3AP, MED13L, MED15, MED23, MFSD2B, MGAT5, MICAL2, MICU1, MINDY2, MINDY3, MITF, MKLN1, MLLT10, MMAB, MOB1B, MON2, MORF4L2, MTHFR, MUSK, MYH10, MYO18B, N4BP2L2, NBAS, NCAM2, NCOA1,
NCOA6, NCOA7, NEBL, NEMP1, NFAT5, NFIA, NIBAN1, NIPBL, NIPSNAP1, NKTR, NOSTRIN, NPL, NPRL3, NR2C2, NSD1, NT5C3A, NVL, OAZ1, OCIAD1, OGA, ORAI2, OSBPL6, PAN3, PARD3B, PARP4,
PCDH9, PCM1, PCSK6, PDE3B, PDE4D, PDZD8, PGM3, PHF21A, PHIP, PHKA2, PI4KA, PIGL, PIK3C2A, PITPNA, PLD3, PLOD1, PLOD3, PNISR, PPM1F, PPP1R12B, PPP1R21, PPP1R9B, PPP2R5C, PPP4R2, PRAME,
PRDX5, PRKCI, PRKN, PRMT3, PSMC6, PSMD14, PSME4, PTH2R, PTK2B, PTPRJ, PUM2, QPRT, RAB40C, RAB6A, RABGAP1, RABGAP1L, RAPGEF2, RBMX, RCOR3, REDIC1, RELN, REPS1, RHAG, RHCE, RHD,
RIPOR3, RLF, RNF168, ROCK2, RPL18A, RPRD2, RPS6KA3, RPS6KC1, RPS8, RRBP1, RREB1, RSF1, RTN4, RYR1, SACM1L, SBF2, SCMH1, SDCCAG8, SEC22B, SEC31A, SECISBP2L, SETD5, SH3BGRL2, SH3BGRL3, SH3GL3,
SHPRH, SLC25A12, SLC25A13, SLC25A17, SLC25A37, SLC25A40, SLC2A1, SLC30A9, SLC35E2B, SLC38A2, SLC44A5, SLC7A11, SLCO1A2, SLCO2B1, SLMAP, SLTM, SMARCC2, SMG1, SNX1, SNX13, SNX9, SOAT1, SOD1, SORBS1, SORT1,
SOS2, SPATS2, SPECC1, SPG11, SPIRE1, SPPL3, SPTA1, SQSTM1, SRRM2, SRSF4, SSH1, SSH2, SSR2, ST3GAL3, ST8SIA6, STAU1, STK38, STRN3, STX8, SUMF1, SUPV3L1, SWI5, SYCP2L, TAF7, TANGO2,
TANK, TATDN1, TBC1D19, TBC1D22B, TBC1D23, TBCE, TBCK, TCF12, TENM1, TENT2, TET3, TFDP2, TFPI, TFR2, TFRC, TGM2, THOC2, TLN1, TMC6, TMEM156, TMEM164, TMEM165, TMEM217, TMEM245, TMEM39A,
TMEM63A, TNIK, TNK2, TNRC6B, TOM1L2, TP53BP1, TP53BP2, TRA2A, TRAK2, TRIM33, TRIM38, TRIM56, TRIM66, TRMT1L, TRNAU1AP, TRPC4AP, TTC17, TTC3, TUBB6, TUG1, TUSC3, TXK, TXNIP, TYW1B, UBAP1,
UBE2D3, UBE2H, UBE2K, UBE3D, UBE4B, UBR2, UIMC1, UNK, UQCC1, UQCRH, USP3, USP34, USP49, USP8, UXS1, VCL, VPS13B, VPS13D, VWA8, WAC, WDR44, WDR59, WIPI2, XRN1, XXYLT1,
YY1, ZBTB20, ZBTB35, ZC3HAV1, ZFAND3, ZKSCAN1, ZMYM2, ZMYM4, ZNF251, ZNF292, ZNF346, ZNF431, ZNF526, ZNF609, ZNF638, ZNF644, ZNF655, ZNF714, ZNF75D, ZNF76, ZNF846, ZNRF1

Down-regulated or lower (500):
ABL1, ACACA, ACBD6, ACER3, ACSL3, ACSL4, ACSS2, ACTG1, ACTN4, ADCY8, ADD3, ADGRV1, AFG2A, AGAP3, AGO1, AK1, AMBRA1, ANAPC5, ANKIB1, ANLN, ANP32B, ANXA7, AP3B1, ARHGAP21, ARHGAP24,
ARHGAP6, ARID1B, ARL13B, ASF1B, ASPH, ASPM, ATAD2, ATAD5, ATP2A2, ATP5F1C, ATXN2, BACH2, BAIAP2L1, BAZ1B, BCL2L1, BCOR, BCR, BICD1, BLM, BRAF, BRCA1, BRI3BP, BRIP1, BUD23, CALR,
CAPRIN1, CATSPERB, CAVIN1, CBFA2T3, CCDC138, CCDC47, CCM2, CCNF, CCNY, CCSER2, CCT3, CDC27, CDC42SE2, CDC45, CDCP1, CDIN1, CDK17, CDK19, CDK6, CDKAL1, CENPE, CENPP, CEP170, CEP295, CEP85L,
CERS6, CFAP161, CGGBP1, CHCHD3, CHD1, CHD4, CHST11, CKB, CLNS1A, CLSPN, CMSS1, CNKSR3, COX8A, CRADD, CREB3L2, CRKL, CRTC3, CSE1L, CSPP1, CTBP2, CTCF, CTPS1, CUL1, CUTA, CYTH3,
DAD1, DAPK1, DARS1, DDX10, DDX50, DDX56, DENND1A, DHCR7, DHX15, DIAPH1, DIAPH3, DIP2B, DLGAP5, DLK1, DNA2, DNAJC1, DNAJC5, DNPEP, DRC8, DTNBP1, DYNC1H1, EIF2B3, EIF2S2, EIF3I, EIF4G1,
EIF4G3, EIF5B, ELOF1, ELOVL5, EML4, ENO1, ESRRA, ESYT1, EVL, F2RL3, FAF1, FAM168B, FAM171A1, FAM193A, FAM222B, FANCC, FANCI, FASN, FAT1, FBXO28, FDPS, FKBP5, FLNA, FNDC3B, FOXK2,
FSCN1, FUT8, G3BP1, GAB2, GAK, GALNT15, GALNT2, GAPDH, GART, GATA2, GATAD2A, GCLM, GCN1, GFOD1, GLUL, GMDS, GMPR, GNAQ, GNPDA1, GOLT1A, GRB2, GSPT1, GTF2E2, H2BC11, HADHA,
HAT1, HIBADH, HIVEP1, HM13, HMMR, HNRNPF, HNRNPR, HOOK3, HP1BP3, HPCAL1, HSPA5, HSPA9, IARS1, IGF2BP1, IGFBP5, ILF3, IMMP2L, INCENP, INPP4A, IPO7, IPO9, IQGAP1, JARID2, JMJD1C, KAT6A,
KAZN, KCNK5, KCNQ5, KDM4B, KHDC4, KHDRBS1, KIF14, KIF20B, KIF2C, KIF4A, KNL1, KPNB1, LCLAT1, LDHA, LDLR, LDLRAD3, LIMD1, LIMK1, LIN28B, LIN9, LOC112694756, LONP1, LRBA, LRRC69, LRRFIP2,
LYN, MACROD1, MAGI3, MAML2, MAP2K1, MAP4, MAPDA, MAPK1, MAPKAP1, MAST2, MASTL, MBNL1, MBOAT2, MCM10, MCM6, MCM7, MDH2, MDN1, MECR, MED12, MED13, MEIOB, METTL15, MICAL3, MIDEAS,
MKI67, MMS22L, MND1, MOB3B, MRPS18B, MRPS27, MRTO4, MSN, MVD, MYB, MYH9, MYO19, MYO3B, NAA15, NAA25, NARS2, NAV1, NDUFAF6, NDUFB7, NF1, NHP2, NLK, NMU, NOP58, NPM1,
NR2F2, NR6A1, NUDT3, NUP107, NUP153, NUP98, OLA1, OSBPL3, P4HB, PA2G4, PABPC1, PCED1B, PCSK7, PDCD11, PFKFB3, PFN1, PHACTR4, PHB1, PHTF2, PICALM, PKIB, PKM, PKP4, PLIN4, PMS1,
PNPT1, POLA2, POLE, POLE2, POLK, POLR1A, POLR1B, POM121C, PPA1, PPARGC1B, PPIG, PPM1B, PPM1E, PPM1G, PPP1CB, PPP4R1, PPP6R3, PRKCA, PRKCB, PRKCSH, PRKD3, PRKDC, PRPF38B, PRRC2C, PSMA1,
PSMD5, PTGES2, PTGES3, PTMA, PTP4A2, PTPN7, PTPRB, PTPRR, PUM3, PUS7, R3HDM1, RAB10, RAB11FIP1, RAB31, RAB7A, RABEP1, RABL6, RACK1, RAD51B, RALY, RANBP1, RANBP2, RASSF3, RBL1, RCC2,
RCOR1, REV3L, RFC2, RFWD3, RFX2, RFX3, RHOH, RNASE3, RNASEH1, RNF111, RNF213, RORA, RPL19, RPL22, RPL23A, RPL27A, RPL28, RPL30, RPL37A, RPL8, RPLP2, RPS11, RPS15, RPS16, RPS18,
RPS5, RRAS2, RSU1, RUVBL2, SBNO1, SCARB1, SCN9A, SDHB, SEC11A, SEC24D, SELENOI, SERBP1, SERPINA2, SETD2, SF3A3, SFMBT2, SIPA1L1, SLAIN2, SLC16A1, SLC19A1, SLC1A5, SLC20A2, SLC25A1, SLC25A21, SLC25A3,
SLC25A42, SLC2A3, SLC39A10, SLC39A11, SLC3A2, SLC43A3, SLC6A6, SMCHD1, SMG5, SMIM44, SMYD3, SND1, SNRPD2, SOX6, SPIDR, SPTBN1, SRMS, SRP72, SRPK2, SSBP2, ST6GAL1, STAT5A, STIL, STK24, STON2,
STRIP2, STT3B, SUPT3H, TAF2, TAF4B, TAGLN2, TBC1D14, TBC1D5, TBCD, TBK1, TBL1XR1, TCP1, TFCP2, TGFBR1, THRAP3, TIAM2, TMBIM6, TMEM117, TMEM120B, TNFAIP8, TNPO3, TOMM20, TOP2A, TPM3, TPR,
TPST2, TPX2, TRIM24, TRIM27, TRMT2B, TSC22D2, TSEN2, TSPAN5, TTC28, TUBA1C, TUBB, TXLNG, UBA6, UBAC1, UBAC2, UBE2D2, UBE2L3, UBP1, UBR4, UBR5, UBTF, UBXN4, URB1, USP15, USP48,
USP6NL, UTP20, VIM, VKORC1L1, VPS53, WDR76, WWOX, XPO1, XPO5, XPR1, XRCC5, XRRA1, YARS1, YDJC, YES1, YWHAQ, ZDHHC20, ZFC3H1, ZFPM2, ZFR, ZMYND8, ZNF106, ZNF326, ZNF367, ZNF562
